# 28d INAH

Organism: Rattus norvegicus
Source: Enrichr library TG GATES 2020
Set type: genes differentially expressed in rat or human cells and tissues after a compound
Resource: https://toxico.nibiohn.go.jp/english/

Genes (115):
- Abtb3 (ankyrin repeat and BTB domain containing 3)
- Acsm3 (acyl-CoA synthetase medium-chain family member 3)
- Actc1 (actin, alpha, cardiac muscle 1)
- Aig1 (androgen-induced 1)
- Akr1b15 (aldo-keto reductase family 1 member B15)
- Ambra1 (autophagy and beclin 1 regulator 1)
- Aqp1 (aquaporin 1)
- Arsb (arylsulfatase B)
- Avpr1a (arginine vasopressin receptor 1A)
- Bcl2l1 (Bcl2-like 1)
- C2h1orf162 (similar to human chromosome 1 open reading frame 162)
- C2h4orf46 (similar to human chromosome 4 open reading frame 46)
- Ca3 (carbonic anhydrase 3)
- Cabyr (calcium binding tyrosine phosphorylation regulated)
- Ccnd1 (cyclin D1)
- Cdc23 (cell division cycle 23)
- Cdh17 (cadherin 17)
- Cnot4 (CCR4-NOT transcription complex, subunit 4)
- Csad (cysteine sulfinic acid decarboxylase)
- Ctbp2 (C-terminal binding protein 2)
- Cul2 (cullin 2)
- Cyp1a2 (cytochrome P450, family 1, subfamily a, polypeptide 2)
- Cyp4a1 (cytochrome P450, family 4, subfamily a, polypeptide 1)
- Cyp4a8 (cytochrome P450, family 4, subfamily a, polypeptide 8)
- Cyp8b1 (cytochrome P450 family 8 subfamily B member 1)
- Cytip (cytohesin 1 interacting protein)
- Ddit4 (DNA-damage-inducible transcript 4)
- Dio1 (iodothyronine deiodinase 1)
- Dpf3 (double PHD fingers 3)
- Dpp6 (dipeptidyl peptidase like 6)
- Efna5 (ephrin A5)
- Egr3 (early growth response 3)
- Elavl1 (ELAV like RNA binding protein 1)
- Elovl2 (ELOVL fatty acid elongase 2)
- Enpp5 (ectonucleotide pyrophosphatase/phosphodiesterase family member 5)
- Epcam (epithelial cell adhesion molecule)
- Ets2 (ETS proto-oncogene 2, transcription factor)
- Flna (filamin A)
- Fnip2 (folliculin interacting protein 2)
- Foxa1 (forkhead box A1)
- Foxa2 (forkhead box A2)
- Frzb (frizzled-related protein)
- Gck (glucokinase)
- Gcnt4 (glucosaminyl (N-acetyl) transferase 4)
- Gprasp3 (G protein-coupled receptor associated sorting protein family member 3)
- Grem2 (gremlin 2, DAN family BMP antagonist)
- Hamp (hepcidin antimicrobial peptide)
- Hjv (hemojuvelin BMP co-receptor)
- Hnf4a (hepatocyte nuclear factor 4, alpha)
- Hspa4l (heat shock protein family A (Hsp70) member 4 like)
- Ier3 (immediate early response 3)
- Ifit2 (interferon-induced protein with tetratricopeptide repeats 2)
- Il33 (interleukin 33)
- Irf1 (interferon regulatory factor 1)
- Irf2bpl (interferon regulatory factor 2 binding protein-like)
- Itgav (integrin subunit alpha V)
- Izumo4 (IZUMO family member 4)
- Jam2 (junctional adhesion molecule 2)
- Jchain (joining chain of multimeric IgA and IgM)
- Krt4 (keratin 4)
- Lcn2 (lipocalin 2)
- Lox (lysyl oxidase)
- Lyrm9 (LYR motif containing 9)
- Map7d1 (MAP7 domain containing 1)
- Mmp14 (matrix metallopeptidase 14)
- Mpzl1 (myelin protein zero-like 1)
- Mx1 (MX dynamin like GTPase 1)
- Nim1k (NIM1 serine/threonine protein kinase)
- Nox4 (NADPH oxidase 4)
- Obp3 (alpha-2u globulin PGCL4)
- Orc5 (origin recognition complex, subunit 5)
- Osgin2 (oxidative stress induced growth inhibitor family member 2)
- Pard6b (par-6 family cell polarity regulator beta)
- Pdzrn3 (PDZ domain containing RING finger 3)
- Phc2 (polyhomeotic homolog 2)
- Pkp2 (plakophilin 2)
- Pla2g2a (phospholipase A2 group IIA)
- Plaat3 (phospholipase A and acyltransferase 3)
- Poteml2 (POTE ankyrin domain family member M like 2)
- Ppp2r3c (protein phosphatase 2, regulatory subunit B'', gamma)
- Prlr (prolactin receptor)
- Prmt2ip (PRMT2 interacting protein)
- Pter (phosphotriesterase related)
- Ptprc (protein tyrosine phosphatase, receptor type, C)
- Pxdn (peroxidasin)
- Raph1 (Ras association (RalGDS/AF-6) and pleckstrin homology domains 1)
- Rcan2 (regulator of calcineurin 2)
- Rnf157 (ring finger protein 157)
- Rtl6 (retrotransposon Gag like 6)
- Rtn4 (reticulon 4)
- Rtp3 (receptor (chemosensory) transporter protein 3)
- Sall1 (spalt-like transcription factor 1)
- Slc16a6 (solute carrier family 16, member 6)
- Slc1a4 (solute carrier family 1 member 4)
- Smad7 (SMAD family member 7)
- Sorl1 (sortilin related receptor 1)
- Sqle (squalene epoxidase)
- Srd5a1 (steroid 5 alpha-reductase 1)
- Sri (sorcin)
- Syt12 (synaptotagmin 12)
- Tagln (transgelin)
- Tfe3 (transcription factor binding to IGHM enhancer 3)
- Thumpd1 (THUMP domain 1 NAT10 acetyltransferase adaptor)
- Timp3 (TIMP metallopeptidase inhibitor 3)
- Topbp1 (DNA topoisomerase II binding protein 1)
- Tppp (tubulin polymerization promoting protein)
- Trib1 (tribbles pseudokinase 1)
- Trpv6 (transient receptor potential cation channel, subfamily V, member 6)
- Vbp1 (VHL binding protein 1)
- Vps26b (VPS26 retromer complex component B)
- Wee1 (WEE1 G2 checkpoint kinase)
- Wfdc21 (WAP four-disulfide core domain 21)
- Zfp420 (zinc finger protein 420)
- Zfp729 (zinc finger protein 729)
- Zswim1 (zinc finger, SWIM-type containing 1)
